Organism: Homo sapiens
Source: Enrichr library LINCS L1000 Chem Pert
Set type: genes differentially expressed after treatment with a drug or compound
Resource: https://clue.io/

Up-regulated or higher (73):
B3GALT1, ETAA1, CENPS, CLIP1, RBM6, ZSCAN2, CD81, SH3BP5, CEP97, BLOC1S1, ITGA2B, PTPN1, MVB12B, FAM149B1, SLC3A2, ZSCAN18, CTRB2, ZSCAN5A, PPP1R7, CLN8, ATXN2L, CD209, AMACR, CDHR1, APAF1,
EHMT1, ERLIN1, ALDOB, SMC1A, ZSWIM1, FKBP1A, RUVBL1, ANKRD12, ASGR2, ARHGAP28, BHLHE40, EIF4E2, LDLRAP1, SOX11, CLDN7, CACFD1, EPB41L2, LINC01565, CA4, GTF3A, RUSF1, CRB1, HS6ST1, ACTL7A, PLS1,
FUBP1, PLXNA1, ALX3, SYNGR3, JPT2, ZNF83, CCR9, PRPF18, ATP6V0C, CCL5, GNAS, LAMA2, HDAC6, CGGBP1, BCL2L10, AQP1, NTRK2, PTK2B, HESX1, ZNF821, BNC2, HLA-DMA, RPL18

Down-regulated or lower (72):
ACO2, ADAM18, AKAP13, AKT1, APRT, ARHGAP33, ARHGDIA, ARPP19, ATF7IP, ATP6V0A1, BATF, BCLAF1, BTBD7, BUB1, C11orf71, CACYBP, CBFA2T2, CCDC59, CCDC81, CD24, CD55, CDK16, CDK2, CDS2, CFAP298,
CHRDL1, CIZ1, CLEC7A, CLSPN, CLTA, COCH, CRHR1, CTDP1, CTDSP1, DBI, DCAF11, DDX23, DDX4, DNAH3, DNAH6, DNAJC9, EFCAB11, EGFR, EIF4G3, EIF5A, EP400, EPAS1, GADD45B, GATD3, GMNN,
GNAI3, GNB5, GRM1, HBB, IGFBP1, KLHL20, MKNK1, NAXD, NOTCH1, NPHP4, NR4A3, PPFIBP2, PTGES, RADX, REX1BD, SLCO5A1, STAMBP, TCF12, TMEM97, TP53BP1, WASHC3, ZNF132

Gene set: CPC004 HA1E 24H-deacetoxy-7-oxisogedunin-10.0
